# BRD-K72314068

Organism: Homo sapiens
Source: Harmonizome dataset LINCS L1000 CMAP Chemical Perturbation Consensus Signatures
Set type: small molecule perturbation
Association: gene-small molecule associations by differential expression of gene following small molecule perturbation
Measurement: gene expression by L1000 assay

Increased expression (272):
LAMA3, TBXA2R, FZD5, PJA1, TRH, SLC2A1, ANO1, SHB, MAPK13, UNC5B, SEC61A2, OLA1, MTERF3, WNT2, FCAR, HTR1E, CD34, ZNF770, ADGRA3, TINAGL1, METTL8, PCBD1, ZNF767P, DYNC1I2, DENND2D,
CCDC85C, TLK1, LDB2, ZNF493, HIBCH, SPAG4, FILIP1L, IFNA6, PIH1D1, MTHFSD, HSP90B2P, CYP3A5, PLAGL1, PTK6, CLEC11A, SLC25A12, KCNA4, CTDSPL, ZNF426, AGPS, RGCC, SLC35B1, NPR2, OR12D2, RBM34,
P2RX4, RAB40B, CAMK2A, EDAR, DLK1, HECW1, GTPBP3, ANO3, RNF128, CCL2, CACNA1D, STK25, DOK4, PON2, FAM32A, CPNE1, EIF5, DDN, P2RX1, RBMS1, UBE2V1, OLR1, WDR33, CTBP1, TMEM204,
MSX1, SERPINA10, TSEN34, TBX6, KLF8, CHAD, TBC1D19, LGR5, RET, PGRMC1, NEURL1, VWA1, AK4, PLEKHA1, ANXA10, UTS2, TPH1, ADIRF, PLS1, SQOR, ITGB5, AQP5, ATP5PO, CCND1, NIPSNAP3B,
SH3PXD2A, CEACAM1, PRSS12, KIF5A, OGFOD3, PNMT, ENDOU, TLR2, ARHGAP24, PHACTR4, APOL1, SPOCK3, GLTP, PEX14, RNF39, ZNF816, KCNJ2, ENTPD3, IVL, RIMBP2, SEC62, CERS6, KIF26B, SIAH1, IKBKG,
PTGIR, SIPA1L1, GRM3, OPHN1, HOXA11, QDPR, PPP1CA, ARAP2, RNH1, ERGIC3, SLC5A5, TBX3, BABAM1, TESMIN, DKK3, LRRC42, CDCA4, SYNC, PCDHGB6, ANKLE2, EVA1B, WFDC1, SLC2A3, TBC1D2, CYLC1,
PLSCR4, MEFV, FCRL2, MTMR4, ETNPPL, EGFL7, L3MBTL1, ADAMTSL3, RAPGEFL1, IL22RA1, KDM5D, MTX2, COL4A6, PTDSS1, FERMT1, STARD8, MMP26, GAB1, CIITA, TYW2, HOOK1, ST18, PHAF1, RAPGEF3, PTK7,
MTUS2, ARHGEF4, KLK6, ROR2, SLC35H1, FZD10, CCL7, NRGN, KLK8, HYAL4, SLC28A1, SYF2, HPGDS, ACOX3, LEF1, VPS35, HOXB5, CXADR, AGTR2, DIO2, TCF4, CFAP20, NUP62, PHB1, MANSC1,
NR2F6, ARHGEF15, MLH3, PHC3, HTN1, AMFR, ADGRA2, VAV3, ATXN2, MFAP4, CLUL1, SLC44A1, ACSL5, LSM4, CTAGE9, UBL4A, ZBTB35, FGFR3, TMEM40, CFLAR, IFNA4, ACVR2B-AS1, POLH, EPCAM, OR7A5,
FANCE, COMMD9, CARD10, VCAN, DUSP6, TLK2, TPM3, GUCY1A1, NUBPL, GNAI1, ARPC3, CHRNB3, FCHSD2, SERPINA6, SCIN, PLA2G12A, SCAND2P, EXPH5, PSG2, CDK14, MEX3D, LSM1, SHC3, INHBC, ZNF135,
MMP11, BCL9, SERPINA1, TTC1, GPX2, MARCKS, SSH3, GDNF, TMEM63A, KLHL23, WHRN, OR52A1, KDM4B, PTPRN2, IL15RA, CHST1, KIAA0319, SLC8B1, CYP2C18, FGG, NOC3L, KIF5C

Decreased expression (252):
GTF3C4, BCL7A, CENPM, VAV1, CD3G, IRX5, ETF1, MTMR10, TM9SF2, NOS2, POMT1, ST3GAL5, PRUNE1, ARHGAP19, FUBP3, CCDC33, PRKX, CCN5, POU3F1, MARCKSL1, TRIB2, MOK, NAA50, ACSS3, GRIA4,
PRSS50, SLC5A6, CD7, ACAP1, TENM1, DGKD, ROPN1B, SH2D1A, SPATA6, IFNW1, CDON, UBP1, GPX3, ADIPOR2, SLC37A4, BCAS3, LCP1, SLAMF1, CFAP45, ADNP2, BRD1, CNNM4, SERTAD3, WRN, CHST11,
PRKAR2B, PBRM1, ARHGEF6, GYG2, MMP3, ENTREP1, KLHL11, TIMP4, TESPA1, SC5D, LIN7A, KRT81, CBS, RSPH14, C1QTNF1, STXBP1, BMAL1, MARCHF6, ZBTB16, KCNJ16, RGS13, GCNT1, KCNE1, CCNA2, FYN,
TATDN2, ST3GAL4, APBA2, STEAP4, TARP, GABRP, BRPF1, NR6A1, HAS2, NLGN3, ITGB2, ARIH2, SOCS2, DDX11, NACC2, ACTL8, MICB, BIK, PPP2R2D, UNC119B, CEP55, CPVL, RPS28, ETV7, MTHFR,
CREB1, LCK, TNMD, PTTG1IP, POMZP3, CLCNKB, DXO, CNNM1, EXTL1, PCDHGA3, CSTF2, GALC, IFI30, RBKS, ERCC6L, SYCP2, SAMHD1, GFRA2, EMC1, CSF2RA, RGS6, RRAGD, KHSRP, BLM, INPP5K,
SLC8A1, CCDC88C, KCTD5, FAM110D, NUDT7, CASP9, SUN1, APOE, TSPAN4, SLC35A3, MAP4K1, REG3A, PMP22, BCL11B, SSBP2, MAPKAPK2, ZNF106, RRP1B, IGSF1, ICE1, RNASEL, FOXJ1, CCNB1IP1, DUOX2, ADI1,
MLXIPL, BTF3P11, CCNA1, INTS15, TTC38, MYL1, CD4, GMDS, LINC02249, S1PR2, SRF, BZW2, IQCE, NR5A1, AQP7, TRAT1, CLTA, ATP6V1A, AGAP2, ZNF208, SLC7A5, NDST4, ADARB1, C2CD2, SPOCK2,
HOXD13, TENM3, MTMR12, GOLGA8A, CD3D, DGKI, FADS1, THBS4, MIR22HG, SLITRK5, ERMP1, TTC19, MTREX, HTR6, ZBED4, TTC9, CITED1, GPD1L, DCLK1, NEO1, CTNND2, ITK, ABTB2, ACTN3, ARID5A,
UST, CSTA, MAGEA11, SLC2A4, NTN1, KDELR2, GALR1, GDF11, MYO3A, TTC13, DNAH9, GRAMD1B, ENDOG, PCYT1B, CCDC47, PCDHGC3, SMCO4, CR2, GCNT2, SPANXD, CTNND1, NCR3, CALCR, RCAN1, MUC3A,
SLC30A5, CD33, SLC25A3, PIK3R1, ANXA1, IDE, SRCAP, SNTG2, GCDH, BUB1, SETX, PTPN4, SOX1, TEKT2, ACKR1, FAM53B, HDAC4, DARS2, SNCA, IL12RB2, TNIP1, CAAP1, NCAPH2, H2BC13, LIMD2,
ITGAL, ANKHD1
